# doxepin-6337

Organism: Homo sapiens
Source: Harmonizome dataset CMAP Signatures of Differentially Expressed Genes for Small Molecules
Set type: small molecule perturbation
Association: gene-small molecule associations by differential expression of gene following small molecule perturbation
Measurement: gene expression by microarray

Increased expression (96):
- AKR1C1 (aldo-keto reductase family 1 member C1)
- ALDH4A1 (aldehyde dehydrogenase 4 family member A1)
- ANGPTL2 (angiopoietin like 2)
- ANKLE2 (ankyrin repeat and LEM domain containing 2)
- ANKZF1 (ankyrin repeat and zinc finger peptidyl tRNA hydrolase 1)
- APBB3 (amyloid beta precursor protein binding family B member 3)
- ASPN (asporin)
- BBC3 (BCL2 binding component 3)
- CALD1 (caldesmon 1)
- CEACAM3 (CEA cell adhesion molecule 3)
- CFAP410 (cilia and flagella associated protein 410)
- CHST11 (carbohydrate sulfotransferase 11)
- COL11A2 (collagen type XI alpha 2 chain)
- CYP2W1 (cytochrome P450 family 2 subfamily W member 1)
- DCTN1 (dynactin subunit 1)
- DENND3 (DENN domain containing 3)
- DTX2 (deltex E3 ubiquitin ligase 2)
- DVL2 (dishevelled segment polarity protein 2)
- EDRF1 (erythroid differentiation regulatory factor 1)
- EGFR (epidermal growth factor receptor)
- ELF3 (E74 like ETS transcription factor 3)
- EMP1 (epithelial membrane protein 1)
- ENTPD4 (ectonucleoside triphosphate diphosphohydrolase 4)
- EPN3 (epsin 3)
- ERAP1 (endoplasmic reticulum aminopeptidase 1)
- FAM234B (family with sequence similarity 234 member B)
- FGL1 (fibrinogen like 1)
- FNDC4 (fibronectin type III domain containing 4)
- GABARAPL1 (GABA type A receptor associated protein like 1)
- GLYR1 (glyoxylate reductase 1 homolog)
- GRM4 (glutamate metabotropic receptor 4)
- GYPC (glycophorin C (Gerbich blood group))
- H2AC15 (H2A clustered histone 15)
- HCRTR2 (hypocretin receptor 2)
- HIP1 (huntingtin interacting protein 1)
- HLCS (holocarboxylase synthetase)
- HPN (hepsin)
- IDH3G (isocitrate dehydrogenase (NAD(+)) 3 non-catalytic subunit gamma)
- IGHMBP2 (immunoglobulin mu DNA binding protein 2)
- IKBKE (inhibitor of nuclear factor kappa B kinase subunit epsilon)
- KMT5A (lysine methyltransferase 5A)
- KRT31 (keratin 31)
- LDB3 (LIM domain binding 3)
- MAP2K5 (mitogen-activated protein kinase kinase 5)
- MASP2 (MBL associated serine protease 2)
- MED31 (mediator complex subunit 31)
- MEF2D (myocyte enhancer factor 2D)
- MEFV (MEFV innate immunity regulator, pyrin)
- MXRA8 (matrix remodeling associated 8)
- PARP3 (poly(ADP-ribose) polymerase family member 3)
- PCDHA6 (protocadherin alpha 6)
- PDGFB (platelet derived growth factor subunit B)
- PHF7 (PHD finger protein 7)
- PKP3 (plakophilin 3)
- PLCL2 (phospholipase C like 2)
- PLD2 (phospholipase D2)
- PRUNE2 (prune homolog 2 with BCH domain)
- PTBP3 (polypyrimidine tract binding protein 3)
- PTGES (prostaglandin E synthase)
- PTPN7 (protein tyrosine phosphatase non-receptor type 7)
- PXMP4 (peroxisomal membrane protein 4)
- RBM12B (RNA binding motif protein 12B)
- RFPL3 (ret finger protein like 3)
- RNF19B (ring finger protein 19B)
- ROR1 (ROR family WNT receptor 1)
- RUNX1-IT1 (RUNX1 intronic transcript 1)
- S100A13 (S100 calcium binding protein A13)
- SCARB1 (scavenger receptor class B member 1)
- SEMA4G (semaphorin 4G)
- SENP5 (SUMO specific peptidase 5)
- SERPINA1 (serpin family A member 1)
- SFRP4 (secreted frizzled related protein 4)
- SH2B1 (SH2B adaptor protein 1)
- SIRT6 (sirtuin 6)
- SLC25A37 (solute carrier family 25 member 37)
- SLC6A2 (solute carrier family 6 member 2)
- SPACA9 (sperm acrosome associated 9)
- SRD5A3 (steroid 5 alpha-reductase 3)
- ST8SIA3 (ST8 alpha-N-acetyl-neuraminide alpha-2,8-sialyltransferase 3)
- SYNDIG1 (synapse differentiation inducing 1)
- TIMM8A (translocase of inner mitochondrial membrane 8A)
- TMEM63A (transmembrane protein 63A)
- TMT1A (thiol methyltransferase 1A)
- TNFRSF8 (TNF receptor superfamily member 8)
- TNFSF9 (TNF superfamily member 9)
- TP53AIP1 (tumor protein p53 regulated apoptosis inducing protein 1)
- TRAF3IP2 (TRAF3 interacting protein 2)
- TRIM3 (tripartite motif containing 3)
- UNC119 (unc-119 lipid binding chaperone)
- USB1 (U6 snRNA biogenesis phosphodiesterase 1)
- VWA5A (von Willebrand factor A domain containing 5A)
- XRCC4 (X-ray repair cross complementing 4)
- ZIM2 (zinc finger imprinted 2)
- ZMIZ2 (zinc finger MIZ-type containing 2)
- ZNF75D (zinc finger protein 75D)
- ZNF778 (zinc finger protein 778)

Decreased expression (99):
ABTB2, AGPAT3, ALPK1, ANKRD13C-DT, AP1B1, APH1B, ARHGAP11A, ATP8B1, B4GALT2, BEX1, C1orf159, C1orf56, CABIN1, CATSPERZ, CCDC106, CENPC, CRELD1, DCLRE1B, DENND2B, DHX57, DOLK, EPHA4, ERF, FCGRT, FIRRM,
FPGS, GMIP, GPS1, H1-4, H3C8, HPS6, IFT54, IFT81, INF2, INTS14, IPPK, IRF2, JHY, JUNB, KRT75, LINC00339, LUC7L, LY6E, MAGEA6, MAP3K2, MAPK12, MFSD12, MICAL3, MOGS, MRPL41,
MUL1, NECTIN2, NOX5, NPY1R, NRSN2, OSGEPL1, PACS1, PAGR1, PALMD, PAN2, PARD6A, PEX26, PLA2G7, POMT2, PRR3, PRRG4, PRSS2, RIPPLY3, RPL23AP32, SALL2, SERPIND1, SFT2D2, SGTA, SH3BGR, SLC14A1,
SLC2A8, SLC38A12, SND1-IT1, SPTLC3, SREK1IP1, STAC, STIMATE, TAF13, TBL3, TMEM183A, TMEM209, TMEM62, TNKS2, TNRC6B, TRPV1, TWF2, ZBTB48, ZFP69B, ZNF324, ZNF408, ZNF571, ZNF668, ZNF767P, ZNHIT2
